Gene list: CPC014 VCAP 24H-rf 01079-10.0
Species: Homo sapiens
Database: Enrichr library LINCS L1000 Chem Pert
Set type: genes differentially expressed after treatment with a drug or compound
Resource: https://clue.io/

Up-regulated or higher (16):
CASP6 WASHC4 AKT1 CDKN2D PDLIM2 ITSN1 CCNA2 HEMK1 ITGB5 MRPS16 GAPDH ARID5B ABCA6 ABCA5 IQGAP1 SYK

Down-regulated or lower (16):
AGK, BCAN, CENPQ, CEP104, CTTN, ELF5, FTSJ1, GRK3, IFI44L, ITGA2B, OXCT1, ZNF783, ZNF79, ZNHIT2, ZNHIT3, ZNHIT6
